Set: Crizotinib (hydrochloride)_C-33 A
Species: Homo sapiens
Database: Harmonizome dataset Tahoe Therapeutics Tahoe 100M Perturbation Atlas
Description: Crizotinib (hydrochloride) perturbation in C-33 A cell line (Tahoe Therapeutics)
Set type: drug perturbation
Association: gene-drug perturbation associations by differential expression of gene following drug perturbation
Measurement: gene expression by RNA-seq

Increased expression (100):
SCD UBR5 SEMA3D LDHA GBE1 JMJD1C DST ZNF608 HNRNPA1 USP9X SHROOM3 RPS4X EGLN1 EEF2 ERO1A MAP3K14 RBPJ CABIN1 RTN4 DHFR STAT3 NFIA COL5A2 GRID2 PHLPP1
PABPC1 VCL PHF21A CTNND1 ALDH7A1 KDM2A TBC1D9B PGK1 BNIP3 GNPDA1 SRSF4 SNCA EFNA5 KMT2E RPL4 ARHGEF12 KDM3A DIDO1 ATP11A ARID2 MAGEA4 WDR1 ATRN SEPTIN7 TMEM41B
EGR1 DDX3X KMT2C HHIP HNRNPUL2 LPIN2 ZFAND3 UBC HNRNPR KIAA1958 SREBF2 P4HA2 GAPDH YES1 NUP58 HELZ ARB2A SPRED2 XPO1 PTCH1 ACLY SMYD3 HILPDA RNF145 RPL3
P4HA1 RAD23B MAN1A2 MIMS1 SLC2A3 ANKRD12 RABGEF1 MAP1B ZFAND6 MKI67 HNRNPH1 ARIH1 ADAR FADS2 RNF130 ZNF544 TAC4 MATR3 CNN2 ATP2B1 RPL13A GYS1 NR2F1 ELF2 APLP2

Decreased expression (100):
CTNNA2, ERBB4, TENM3, HSP90AA1, CTNNA3, IMMP2L, NEBL, HSP90AB1, ARHGAP32, SLIT2, BACH2, TRIO, PTMA, HSPD1, HSP90B1, TMSB10, CELF2, RERE, CCSER1, ZCCHC7, PRKDC, APBB2, RCC1, MAP4, HMGB1,
DENND1A, EIF4G3, EXOC4, HMGA1, SERBP1, ACTG1, EIF5B, ZFP36L1, TAF1D, SPDYA, HSPA5, MTHFD1L, EMP1, SALL4, IFI6, UBAP2, BCAS3, WWOX, PRH1, JUN, VDAC1, MLIP, PTPRG, SF3B2, ANKRD17,
PHF3, HNRNPM, NF1, TTC17, RIGI, BPTF, ANXA2, TRMT11, NR6A1, NAP1L4, LYST, RPL12, FTL, ZRANB3, NEDD4, MSH4, ATRX, RBM25, PNPT1, MIPOL1, THOC2, RNF213, EHBP1, TBC1D5, RANBP17,
RPS25, TBC1D32, RPL17-C18orf32, PFN1, HELLS, SYNE1, ANKRD1, PARD3, RPL18, VIM, BDP1, STC1, AEBP2, CDH18, SUPT16H, ID3, PKP4, PTK2, PA2G4, LARS1, KLF6, RPL37A, WDR27, SHPRH, HSPA9
